# LJP005 PC3 24H-GDC-0980-0.37

Organism: Homo sapiens
Source: Enrichr library LINCS L1000 Chem Pert
Set type: genes differentially expressed after treatment with a drug or compound
Resource: https://clue.io/

Up-regulated or higher (91):
NR4A2, TIMP3, SELENOP, PIK3IP1, MTSS1, WDR19, SERPINB2, H2BC5, CAMK2N1, CCN2, ALDH1A1, VAMP1, TACSTD2, HSD17B11, GSTM2, DNAJC12, PDK4, STXBP1, PNRC1, SIRT3, MXRA7, TXNIP, TNFRSF21, ASS1, SEMA3C,
YBX3, COLEC12, KRT8, RTN2, CD200, MTUS1, TFPI, RARRES1, COL9A2, TFF1, CTSA, IRS1, CDKN1B, SPP1, CFB, PRSS23, MTMR11, HBP1, CCNG2, SERPINA1, PRAF2, KRT19, FN1, IRS2, NEAT1,
IGFBP2, CYP4B1, FCGBP, OGT, COL9A3, ATP9A, S100P, KRT18, CALCOCO1, AMIGO2, YPEL5, HPGD, NR2F2, CD55, LGALS8, GPNMB, ARID5B, SPON2, CEACAM6, FUCA1, FEZ2, HEY1, MAFF, GSTM3, TPP1,
DHRS2, NOP53, MGP, BHLHE41, ST6GALNAC2, C1RL, TOX, DAB2, GSN, AGR2, PLEKHM1, SLC12A2, SAT1, RAB13, AREG, A2M

Down-regulated or lower (46):
ABCC5, ACAA2, AK4, AMD1, ANP32E, AQP3, BNIP3, CA12, CCNF, CD48, CDC25A, CDC25B, CDC6, CYP1B1, DDIT4, DSG2, DTL, EBP, FEN1, FGFR3, FKBP11, FKBP14, GINS2, HBB, HSPA14,
IMPA2, MLLT11, MYBL1, MYBL2, NME1, NREP, PLOD2, PSMA6, PSMG1, RCAN1, S100A2, SLC16A3, SLC39A14, SNRPB, TLK2, TRD, TRDV3, TUBB2A, TXNDC9, UCHL1, VCAN
